ERH
Homo sapiens, CM4AI KOLF21J CRISPRi Gene Perturbation Atlas, Harmonizome

Up-regulated genes (291):
A1CF ABCA8 ABCC3 ABCD2 ACOT6 ACTA2 ACVR1C ADAM20 ADCY4 ADGRA2 ADPRHL1 AKR1C1 ALDOB ALS2CL ALX1 ANGPTL8 ANKRD37 AP4B1 APC APOO ARC ARHGAP25 ARHGEF40 ARL14EPL ARMCX5-GPRASP2
ATP5MC2 ATP6V0A2 BCKDHA BNIPL BRINP2 BTG2 C10orf90 C19orf38 C1orf115 C1orf216 C3orf80 C9orf152 CASR CCDC121 CCDC146 CCDC154 CCDC175 CCDC184 CCDC24 CCDC93 CCL27 CCN3 CD248 CD70 CD82
CDH15 CEP20 CEP295NL CEP68 CHAT CHRD CHRM5 CKAP2 CLCN1 CMKLR1 COL20A1 COPS2 COPS4 CRLF1 CTC1 CTRL CX3CL1 CYP19A1 CYP2E1 CYP2J2 DCDC1 DEFB1 DGCR2 DHRS2 DKKL1
DNA2 DNAAF19 DNAAF3 DNAJC16 DNMT3L DPP7 DRD3 DSG2 DYNLRB2 E2F7 ECEL1 ECT2L EDN1 EID3 EMCN EMILIN1 EMILIN3 ENPP3 EOMES ERBIN ESRP2 EXD1 EXOC3L1 EYA4 FAM111A
FAM131C FAM216A FAM221B FAM47E FAM90A1 FAM90A12 FAT2 FBXO11 FCHSD2 FDXACB1 FGF18 FSD2 FSTL3 GAD1 GAGE10 GARIN1A GFI1B GJA5 GJC3 GLB1L GMFG GPAT2 GPNMB GPR34 GRAMD2A
GTF2H2 H2AZ2 HCN4 HID1 HIPK4 HJURP HLA-DPA1 HNRNPDL HPCAL4 HRC HSD3B7 HYPK IFI16 IFT70A IHO1 IKBKG IL11RA IL18R1 IMPG2 INO80B INPP4B IZUMO4 JMJD7 KAT2B KCNC4
KCNH4 KCTD4 KIF19 KLHDC1 KLK7 KPTN KY LCNL1 LDAF1 LDHD LDLRAD2 LHCGR LMOD3 LPAR6 LPIN3 LRRC45 LRRC61 LRRC73 LYST MACROD1 MANBA MBNL1 MCU MEIG1 MGAM
MGARP MNX1 MORN4 MSR1 MSRA MYH7B MYLK2 MYO18B MYORG MYOT MYRF NDST4 NF1 NIN NOS2 NPIPA1 NPIPA7 NPTX2 NR4A2 NRG4 NUTM1 NXPH4 ODF4 OR2F1 OVCH2
OVGP1 PABIR1 PARD3 PCDHA1 PCDHA5 PCDHB4 PCDHGA5 PCSK1 PDE1A PDE4A PEAK3 PIGU PKP3 PLET1 PNPLA3 POM121L2 PON3 PPP3CA PRCP PWWP3B RAC2 RAPGEF3 REM2 RNASE11 RNASEL
RNF222 RNF24 RNF8 RP1L1 RP2 RPS9 S1PR5 SCN7A SEL1L2 SGMS2 SH2D4B SHE SIPA1 SLC15A5 SLC31A2 SLC35D3 SLC38A11 SLC6A4 SMOC2 SNX31 SNX32 SNX8 SPARCL1 SPINK14 SPRYD3
SYNE3 SYNM TDRP TEAD4 TEKT3 TENT5C TEX36 TFAP2C TFAP2E TGFB1I1 TGFB3 TMEM100 TMEM170B TMEM233 TMIE TNFRSF18 TNNT2 TRIM39 TRPC7 TSGA10IP TSHZ1 TSPAN10 TWIST1 UGT3A2 UNC80
UPP2 USP32 VSX2 VTCN1 VTN WDR5B WIF1 WRAP53 ZBTB35 ZBTB47 ZMAT3 ZNF404 ZNF534 ZNF653 ZNF839 ZNF841
